CRCGN015_MCF10A.TP53.M_24H:M07
Homo sapiens, Harmonizome dataset Carcinogenome Chemical Perturbation Carcinogenicity Signatures

norethynodrel 100.3 um perturbation at 24 h in MCF10A.TP53.M (Carcinogenome)

Set type: small molecule perturbation
Association: gene-small molecule perturbation associations by differential expression of gene following small molecule perturbation
Measurement: gene expression by L1000 assay

Increased expression (1000):
FOS, COMP, HSPA1A, HMOX1, TIMP2, CASK, TERT, DNMT3A, ITFG1, NUCB2, PAF1, HSPA6, LOC122526780, DNAJB2, DNAJB1, UGDH, GRIN2A, TRIB1, DNAJB9, CHIC2, TXNRD1, GJB4, ZNF222, CLDN14, EIF5A2,
LOC128125814, FICD, GPR50, GADD45B, FGFR4, MSX2, LGMN, CA5B, CAPN9, UBQLN2, SLC2A10, GARRE1, WDR7, RALA, MACO1, BAG3, GATA2, E2F2, LIN37, ARC, SQSTM1, RAP1GAP, PPP1R15A, TXNL4B, TEX28,
H2BC3, KDM6B, PYHIN1, ZRSR2, PTPN6, BMP4, E4F1, FMOD, GPRC5D, MAGEA8, CCNP, VCPIP1, EGR1, HSPH1, TAC3, SPDEF, TNFRSF11A, PROZ, GPATCH2L, CIAO3, UBE2L6, IFRD1, ZNF423, ADAMTS2, LYN,
STK10, CLCN6, PDE1B, OR10H3, MZB1, SPSB1, ZSCAN26, GLRX, TBCEL, BACH2, JHY, NABP1, ISG20, CAB39L, KLK1, KRT83, LCOR, CRELD2, ZNF10, RASL10A, AFF4, OSGIN1, SPIN2A, ZNF235, ICAM1,
GCC1, PHKG2, TSPO2, MON1B, CHAC1, LEFTY1, CNTN2, CIBAR1, FOXH1, LOC107985101, IL33R, TP53BP2, ARID5B, CNNM2, MAMLD1, ABHD4, ARSA, CRLF2, YIPF1, DNAJB4, HSPA1B, ARMCX5-GPRASP2, SIGLEC6, DLX5, SCN8A,
PTPN21, TACR3, BEST2, AP1G1, BARX1, FSHB, HPSE2, RNF25, CPLANE2, MMP9, PMAIP1, NXF3, RFX3, CPSF4, CRYBB1, SLC28A2, RSPH6A, HSPA2, TNN, ATF3, ABL2, ARHGEF2, CABP5, ICAM5, LUZP4,
IL26, LSR, CSPP1, SNX7, EGF, ZNF682, PF4V1, PEX5L, UNC5C, LNPEP, CIRSR, EFR3B, ALX4, KCNMB4, PTK2B, CADM1, DCUN1D4, BTNL2, DAB2, RPS6KA6, AGPAT4, LUC7L, PTPRT, LINC02854, C6orf89,
HOXA3, PPP1R13B, CHRM2, CTAG2, DAO, EFHD1, ARID3A, KLC3, CDKL3, PODNL1, PROP1, ZNF254, TXNL1, MYRIP, ATOH1, ALOXE3, GPR75, GPER1, CDK3, PARM1, RUSC2, HIVEP1, ADAM2, BRAF, GP9,
ZNF197, IGFBP3, CYP26A1, FBXL12, H2AC6, TCP11, RASAL1, ID2, PCDHB1, TSNAXIP1, LOC124906748, ZNF442, TTC22, PSMB10, CCL15, MAFG, ASCL3, PLA2G2F, CNMD, CACNA2D1, CLIP3, ZNF586, RAB11FIP2, GFRA4, COL8A2,
NXPE4, PCDHGA9, KDM7A, ZNF215, ART4, ELAPOR1, DRP2, AIFM2, UNC5B, PLEKHO2, ZMIZ1, H2BC14, CLK3, TNFAIP8L2-SCNM1, AOC2, FSHR, GABPB1, IL1RAPL1, ADAMTS12, SLC22A14, FRMPD4, DGKI, H2BC21, PRDM10, PTPN1,
ARL4C, ELL, STX4, NPHP1, CAMTA2, BTG4, ZNF688, OFD1, GPC1, ZNF257, GATA6, PAX7, KLK14, DUSP8, SPINK4, CDKL1, CNOT4, SLC22A17, MBD1, CREB3L1, NPC1L1, TRPC6, APOE, KIF26B, RND1,
PRDM14, CPAMD8, IL1RAPL2, PLEKHA8, SP4, SLC7A2, KIR2DL4, AMHR2, PRND, TMEM74B, HTR2C, OR10J1, SLC2A4, PELI1, H2BC4, CASP10, ADAM11, KCNE2, UBE2O, PCDH17, AJAP1, PIGR, SLC4A5, SLC26A1, ENTPD7,
MOCS1, MOGAT3, ETS1, DNAI4, ADCYAP1, ZNF345, UBQLN3, CYSLTR1, EMILIN2, SCN3B, H2BC9, REG1A, FZD1, SH3TC2, SOX2, MUC3B, ZXDA, H1-5, AVPR1B, NHLH1, EGR4, OR2S2, AIPL1, RGL4, H2BC15,
PCDHGA11, GABRG3, PSORS1C1, TPO, CNKSR2, ZNF155, NHERF4, KHDRBS2, TPSG1, BCO1, TREH, GABRG2, CPEB3, OR1D2, CA4, AGTR2, SART1, TNFRSF17, CBLIF, HSPA1L, CSRNP3, ADGRG3, ANKRD37, MUC2, SEMA7A,
SLC15A3, MFAP3L, FBXW10B, ZNF225, CHRM5, SNAI1, GFRA2, SSBP3, N4BP1, COLEC10, TREML2, DNAAF8, KCNB1, PFKFB1, UPK2, DFFA, CCDC68, NOCT, LOC100652777, FEZF2, UNC13A, PSMD2, TAF1B, ATP11B, IFNA21,
LILRB5, CEMIP2, NTRK1, SH3BP5, LHX3, CDKL5, TES, HMBOX1, GPR12, HCN4, ZNF165, MMP17, CDC45, ZBTB10, PPARD, FAABTP, CRYBA4, OR2C1, NFKBIE, HNF4G, ANKS1B, MMP15, ALAS1, CLDN17, RGS16,
ZG16, AMELX, CERT1, IFT54, GPX2, CEACAM4, TEX13B, PPP4R4, MAPRE2, SHC2, HYOU1, IL22, JCAD, PDIA2, PRMT7, IFNAR1, KCNN1, INSL6, ARSL, SMR3A, NEUROG3, CTXND1, ARHGEF26, ZNF471, HHLA1,
TLN2, FGD2, PRDM9, MCHR1, RLBP1, COL11A2, SMURF1, TMEM143, GNRHR, PDE12, AIRIM, SLC38A7, NXPH3, TAAR5, JAK2, INHBA, SAP25, ATOSB, KRTAP1-1, CYP4F11, SH2D2A, RCBTB2, SEC62, RCVRN, P2RY4,
KRT33B, CYP39A1, HSPD1, ZKSCAN4, ARMCX3, KRTAP2-3, AMBN, PZP, NFKBIB, KDM5C, GHR, PPFIA2, SULF1, BMP15, TUB, B3GALT1, CEBPE, GARS1, RGS2, ACKR3, PSG2, ADM2, FGF4, PTPN7, PTPRS,
NOX1, CETN1, CCDC121, GHRH, SLC6A9, SEMA5A, USH2A, NCR1, SPATA7, PF4, PACS1, CCPG1, TBXA2R, GATA1, CNGB1, OR12D2, ANGPTL2, WBP4, CDC14A, RELB, DOT1L, EPS8L3, BTK, EMC10, ARHGEF15,
MC3R, FGF20, OMP, ZNF415, ITGA2, ATRNL1, ADAM20, CD101, XIAP, CNTNAP3B, SDF2L1, DYRK3, SLC36A1, GNRH1, CASR, THPO, ZNF287, ZNF221, GALNS, NMBR, POU6F2, INHBC, NR1I3, RNF122, AEBP1,
DIPK2B, TP73, KDM6A, KCNV1, ZNF232, IQSEC2, ZFP2, HECW1, ZNF701, RBPJL, TRIM49B, STON1-GTF2A1L, POLI, DNAJA4, CLCA1, DENND2A, ABCD2, RFPL3, WRNIP1, SSTR4, ZNF253, ANKRD44, TOMM34, SPMAP2, GDPD3,
PMFBP1, MMP13, VWA5A, RGS6, PTGS2, KRT75, DRD3, ZNF141, FETUB, RUNX1T1, H1-2, GRIP2, C5AR2, TBR1, TMOD2, MAPK8, SHH, PPP1R14D, GH2, ANGPT2, SLC19A3, PALM, H2BC17, TAS2R16, KLHL25,
OR2H1, CELF3, COL6A2, ZNF764, TGFB3, HTR1A, TEX15, FGF23, NACAD, H3C7, S100G, OR1E1, SCRT1, TRIM49D2, FSCN2, NTSR2, TEX11, IFNA8, MYL9, TEX14, DLGAP4, LHCGR, SLC9A3, TULP2, ADCYAP1R1,
F2RL2, ZNF550, TNFSF18, GBX2, KATNB1, OLFML1, KLK15, CMA1, MAGEC3, EGFL6, GMNN, GID4, TEF, GMEB1, LRIG2, CHRNA3, H2BC11, TRIM2, ACTR8, CYSLTR2, PITX3, TIGD6, ZNF154, SLC5A5, SAGE1,
FRMPD1, NDOR1, BRD7, UVRAG, MAP4K2, LGI1, ETV6, OR1D4, DOC2B, ZFR2, VN1R1, HECTD3, NALF1, ZNF549, RBM22, TGM5, HPS1, CDIP1, CCDC30, DPEP1, ARR3, VSTM4, IL9, ARL14, RFNG,
ANP32D, PHF14, GPRIN1, PRKCE, RHD, B3GALT5, DHX16, JUN, SARM1, ZNF8, FGF16, ANKRD11, BPY2B, DRD2, NFATC4, EMX1, NPBWR2, KANSL1L, WNT6, VPS37C, CD40LG, STIMATE, NANOS1, RNASE12, RASGRP3,
PRELP, PTPRN, USP27X, TBX6, SLC38A12, POC1B-GALNT4, CRYGA, GABRA4, OR12D3, GH1, GFM1, PCDHB8, BTG1, PRTN3, COL6A1, FRZB, OVOL3, ANKRD12, INPP5J, LOC127933115, PCDHA6, PHAF1, SLC5A4, PLCH1, SLC1A7,
RNF128, DRD5, PRRG3, CD80, THRB, DLGAP2, DGKE, CHRNA10, TDP2, DNAJC28, SPI1, ETV3, BEST1, RHCE, SLC9A2, OR7C2, AP4E1, PIK3CA, TCIRG1, TLX2, KATNIP, NRDE2, PTGDR2, FOXN1, B3GALT4,
EMSY, LOC102724652, CRB1, SYT13, PDYN, GAN, TNFRSF4, ZNF195, IMPG1, BMP8A, IRF7, PSG3, USB1, G6PC2, DNAH3, HEYL, LIPF, PIGU, IMPG2, PRAMEF10, CBFA2T3, QPCTL, ZNF280A, KIAA0319, PIGL,
MLNR, INSL5, ADARB2, EPHB1, MYCT1, ACAN, IL11, MMP24, TLL2, SCGB2A2, TRIM10, NPY2R, OR1G1, EPB41L5, TBC1D8B, OPRK1, LFNG, GRM5, TBX5, KIF24, CCDC87, ATF7IP2, BRSK2, TMC7, RAB21,
GUCY2F, RCL1, VPS50, PAX4, PCDHB6, ZBTB40, RXRG, CTNNA3, TRO, GPR25, CDH9, TTPA, PSG11, SCN10A, ZNF440, SLC38A1, ZKSCAN3, SCAMP5, FEM1C, PDZD7, SOX21, GJA9, MOB3B, PDE7B, CSF1,
SLC5A2, HSF4, NAB2, KCNN3, GCM1, SHBG, PPP2R5E, GNRH2, CBL, MC2R, GHRHR, LPA, TAS2R3, PRKCG, SYNGR4, GPR31, PDE6H, MARCHF2, NR2C2, GLRA3, TRPC5, SMNDC1, SLC8A2, NTNG2, DNAJC6,
CAMK2A, NOTCH4, S1PR2, SPTLC3, BRINP1, CACFD1, MEF2B, EGFL8, PRMT8, TF, CACNA1C, OR2J2, ERN1, AKAP5, LOC124900193, DIO3, ABCD1, PNOC, PRH1-TAS2R14, KIR2DS4, ABCF1, STRN, KIR3DL1, P2RX3, GNAT2,
RBM19, PCDHA2, ADGB, TACR2, CD200, ST8SIA2, ABHD8, SWAP70, TAS2R4, DENND4A, ELMO1, GCM2, CNGA1, WDR44, PLCXD1, DLGAP1, C5, CLDN8, ZFAND3, NSD3, IPO13, FZD8, CDX2, ACRV1, EPX,
APOBR, OCM2, HRK, CSH2, IFNW1, SLIT3, PRDM1, EYA3, SLC30A4, RBM41, CADM3, SEC14L5, ENTREP2, MTFR1, NEU3, HTR1B, PDE6C, MYEF2, VSIG2, PKP2, CREB5, PCDHGA1, COLEC12, TAS2R7, CSHL1,
DDN, PITPNM3, MAN2C1, HBP1, KCNJ10, DOCK5, UNKL, ECEL1, HIC1, ARPP21, TRPA1, ERBB4, SCN11A, KLK13, PACC1, H2AP, S1PR5, KRTAP9-9, CD2AP, CRIPTO3, RAB30, PHKG1, GRPR, IFNA5, CLCN7,
MANF, GABRA5, GJD3, PLGLB2, DCC, CHRNB4, TAPT1, PRKG1, HID1, MSRA, HOXB8, CSGALNACT2, CACNA1S, RAB6B, ZNF674, SOX14, SMIM40, RFPL1, AKAP17A, ZNF780B, SRD5A2, MC5R, PTGER1, SPATA6L, RGS9BP,
LMTK2, ITIH4, IL19, FOXD3, GALNT8, NPDC1, PLA2G15, IFNA7, COL9A1, DYNC1LI2, APOBEC3F, ASCL2, DNAH2, H4C7, SOX3, C3AR1, SYT5, ZNF654, CCDC28A, ODR4, ESS2, SGCD, OR2W1, ARHGAP28, SLC18A1,
TRPC3, MMAB, TRIP11, GRIK4, ZNF407, SLC25A30, AGRP, GFPT1, RARG, TAF1C, ATP6V1C1, KLHL1, XKR8, ZNF250, LOC107987479, KIF25, RPA4, KERA, KCNA4, MAP1LC3B, LDLRAD4, CSDC2, FRMD4A, PTPRD, NEUROG2

Decreased expression (1000):
CRTAP, DDIT4, AKR7A2, UBE3C, UQCR10, KIF14, GALE, S100A4, TIMM9, KIF20A, CCNB2, SUV39H1, LDHD, PUF60, CDK4, MSMO1, PSME1, IARS2, TSEN2, HDAC2, PCBD1, CCNA2, MRPS2, PSMG1, RPA3,
HOXA5, MRPL12, BIRC5, C1QBP, UBR7, PSMB8, MNAT1, CISD1, ASCC3, ANXA7, SDHB, TARBP1, STMN1, PCNA, AURKA, DLGAP5, ANXA2, PGM1, CD81, TRIP13, PYGL, TMX1, NLRP2B, MYC, TOP2A,
SH3D19, NEDD8, OXCT1, POLE2, PBK, CNIH1, TACC3, ANAPC1, MRPS16, MRPS7, SYNE2, PRMT1, DDB2, DCTD, BLVRA, COQ2, PAFAH1B3, SNX6, POLR1A, PRCP, SESN1, SMARCD2, CCT7, CD58, PRC1,
BLCAP, MRPL3, APPL1, MAD2L1, TSPAN6, NHP2, NIPSNAP1, HYAL2, DUS1L, PSRC1, CENPA, STUB1, LBR, CHEK2, CPNE3, CDK1, TCTA, CDC25B, MRPL33, ASAH1, C2CD5, TRAPPC3, DCK, TCEAL4, ACOD1,
SPPL2A, GRWD1, GTF2H5, PMPCA, FAM216A, SDHC, NNT, GTF2A2, INTS3, CDCA3, FASTKD3, ALDH18A1, LAGE3, RNPEP, SNX17, ZNF274, UBP1, RAN, DERA, SIGMAR1, STOML2, FKBP3, TGFBR2, PPIE, STAP2,
TTK, LSM4, MCM3, IMPDH2, WDR1, HDAC1, MRPL17, ORMDL2, NIT2, SLC22A5, ELAVL1, MGST2, THOC7, NPR2, OXLD1, TMEM43, CDKN3, GTPBP8, OXA1L, ADI1, CMTM6, ECHS1, MOAP1, ACY1, GRPEL1,
RFC2, TMCO1, ENTR1, SYPL1, KDM1A, MDH1, CCNB1IP1, ABCE1, PARP1, LYPLA1, PSMD8, HAUS4, APEH, TSPAN3, RBKS, BACE2, UBE2E1, HACD3, CAPN7, OXSM, RACGAP1, NME4, ELOVL6, GLOD4, HSD17B10,
RSAD1, NFKBIA, LSM3, TOM1L1, PLK1, INPP1, NELFB, SNRPF, PRKCH, RTRAF, GET1, QARS1, ADRB2, FIS1, MRFAP1L1, ETFB, RUVBL2, NEK7, NUP85, SSNA1, DEPDC1, FASN, MTCH2, POLR2I, TXNDC9,
DHX29, ATP5MC3, ADGRE5, EAPP, SUPT16H, SNRPE, LRIG1, NPC2, TMEM9B, ARF5, AP2M1, ZNF185, LGALS3BP, PUM2, LAMA5, PPP1CA, TIMM13, CBX3, ARPC1A, SRSF2, PTGES, PDHB, PPA2, RPL36, LINC02762,
HNRNPF, LYSET, NME1, PRMT5, PIP4K2B, ARL6IP5, COASY, RPL36AL, ASF1B, TM9SF3, PAXIP1, TCERG1, PPIC, WDR83OS, HNRNPH2, LAMTOR2, SEC23A, HOXA10, SLC37A4, UCKL1, PRKAG1, DCAF6, SKIC8, DNAAF2, PSMD10,
ACP6, NUP133, ERBB2, PCCB, XPC, IFRD2, ITGAE, RNF4, TUFM, BTN3A2, PARP4, TUBG1, ACSL1, PDLIM2, TIA1, TMEM267, CDC20, CEP55, MED24, NIPSNAP2, SLK, HEATR1, SLIRP, TASOR, TIMM23,
BUD23, UQCRC1, PRPF4, TM2D3, LAPTM4B, GATD3, IMPA2, SACM1L, PMS1, CPVL, HACD1, HMGCS1, COPZ1, EIF6, GMPR2, FN3KRP, TM9SF2, SEMA4D, CKLF-CMTM1, SNRPD2, EIF3B, CIRBP, NPM3, ACTR10, DTYMK,
PHB1, UBE2G2, NDUFA3, CD151, HMGN4, TM9SF1, GNG10, IPO4, SNRPB, UBE2N, MAP3K4, PEX11B, CCT3, SF3B3, CRYZ, RYK, PRELID3B, AKT1, ACTA2, PTCD3, JPT1, PSMA4, SIX1, ANAPC5, TOMM6,
MRPS33, FBXL5, ZDHHC6, PSMD3, CSE1L, ELP5, UQCRFS1, NAE1, IRAK1, TFB1M, XPO1, HAX1, YTHDF2, UBE2M, MYCBP, GYS1, PIAS3, CSTF3, MACF1, UBA2, PPP2R1A, APRT, MPZL1, DSN1, WDR43,
RUVBL1, HARS1, MELK, TRIM44, BZW1, UBA3, PUS1, MAP3K6, U2SURP, PPP1R8, NPLOC4, DDX46, ARL6IP4, LETMD1, ARL5A, P3H4, CD164, FDFT1, CHMP6, SLC25A46, DHCR7, MED28, GADD45GIP1, RNPS1, NDUFB1,
PIMREG, S100A2, TRIAP1, NDRG3, FJX1, ACTR1B, TWF2, NDUFB6, BST2, ADO, TOP2B, PPP1R14B, ILK, PAICS, PRUNE1, DEK, DYNLT1, NAT10, RHOA, ADSL, WDR82, ASPM, GLB1, FKBP10, SNRPD3,
KAT7, EIF3I, PHB2, ATP5PF, NCAPD3, ATRAID, COMMD3-BMI1, MTHFD1, KIF4A, MRPS18B, CAPRIN1, DBF4, HOXC6, GOLPH3, NOL11, IFITM3, GEMIN4, TMED2, ZNF783, NDUFS3, TMEM38B, HNRNPR, NDUFA7, SLC35F2, TM2D1,
TMEM106C, TBC1D3G, RABGGTA, MEMO1, TP53, SNRPG, ATP5MC1, RSU1, POLR2F, SCYL3, SNX24, MRPL58, WDR11, RBM3, ZNHIT3, GALNT11, NEIL3, TSEN34, HACD2, NISCH, DMAC2L, PTPN3, DEXI, MTX2, PISD,
GCSH, GRSF1, TMEM106B, PFKP, NCKAP1, TMED3, TRAPPC4, NDUFA8, PDCD6, NCOA4, GLTP, PRPF8, NUSAP1, MRPL42, LSM8, SKAP2, HEATR3, ACSF2, SGPL1, LSM2, HMMR, TMED10, GDE1, ATP5F1D, UBL5,
TSPYL1, DNAJC15, PCBP4, ETV1, MRPS27, ANKRD17, TDP1, GPD1L, TSPO, ALG6, TP53RK, NUP54, SMC4, COX17, APH1A, NABP2, CSK, SPCS1, CYFIP1, FASTKD1, SORL1, COMMD1, PFAS, SPG21, PRKDC,
LOC107986346, PEX3, ZFAND1, CAB39, UQCC1, NHERF1, GEMIN2, DAG1, ATP5PO, PDCD5, IFITM2, MARCHF7, SNUPN, DPM3, B4GALT5, CETN2, AP5M1, RUSC1, ICAM3, PRPS2, TSKU, DDTL, EIF4B, TMEM165, PAIP1,
TATDN2, IBTK, DSG2, PLS1, DENR, LSM7, PPP1CB, AHNAK2, EXD2, TFDP1, THAP11, TPCN1, UBB, TSC22D3, SERPINB6, GPN1, MRPS35, HADHA, ACADM, SLC27A5, RPS5, SDR39U1, HSD17B11, COX5A, CAPZB,
BCL7B, PMF1-BGLAP, CCT5, NIP7, POLR3K, F8A2, SELENOW, CCT6A, PLAC8, ERH, EZH2, RCAN2, SUCLG2, ATP5MF, SLC30A9, NMU, CCT4, CUEDC2, SEPTIN9, RAD23B, MREG, EDF1, LSM5, TRPC4AP, GPX3,
IPO7, METTL8, CAPNS1, MXRA7, MRPS15, ZNF32, KANSL2, CKAP2, TCFL5, RPS4X, GPS1, KIF1B, UROS, COG2, RAB4A, TMEM11, SLC41A3, ISCA1, TMEM14A, YME1L1, OSGEPL1, NDUFA1, TMEM168, STK25, FABP5,
SPATA20, RMDN1, FOXM1, ALDH3B1, B4GAT1, TBC1D16, CHPT1, DKC1, HMGN1, CDC123, SIAH2, SRPRB, ATP1A4, RPS26, SF3B5, RXYLT1, IDI1, SLC19A2, ANP32A, PCTP, SLPI, XPNPEP1, DVL1, GFUS, LY6E,
CASC3, FXN, NDUFS6, GALNT14, PNPO, AKAP10, TPX2, NNMT, NCBP2, GMFB, KANK1, INPP5A, RAB11A, CYTL1, PHF2, REST, SEC61A1, ARPC5, NSMAF, TDRD7, SLC25A11, ALG8, RPS10, TWF1, TRIP6,
ATP5ME, LRBA, PYROXD1, ACYP1, PDCD6IP, INTS13, ATP5IF1, DHX15, EVL, PRDX1, LLGL2, MRPL19, RHOT1, BTBD1, POLR2L, DYNLT3, RETREG3, PEX10, SKIC2, TBC1D8, RPL30, RDH11, DPY19L4, CTPS1, DDX54,
SMARCD3, MRPS30, EPRS1, DAZAP1, RPS2, ANXA3, FBL, STOM, CDK2AP1, MECR, RPS18, TRIM28, RPLP0, RPS13, TROAP, CNPY2, ZZZ3, SLC25A12, S100A3, EMID1, RWDD1, SUMF2, SLC50A1, ACACA, SRSF9,
RPL41, DHRS11, SHOC2, PEF1, MPHOSPH9, SAE1, MRPL23, KANSL1, RPL23A, RRAGA, IPO5, URM1, SPTSSA, GSTA4, RPL32, PSMA3, PDCD2, NEK9, HADHB, RIC8A, PRKAR1A, HSDL2, TMEM100, TRMT5, NR1D2,
PLIN3, STX16, STK32B, ERLIN1, DDOST, DCPS, SPDL1, PCMT1, OLA1, ECH1, ARGLU1, SAMM50, SRSF3, KDELR2, EIF4E, SSBP1, ZWILCH, ZBTB24, CCNF, ZDHHC3, THEM6, TTC31, LYRM2, SACS, FLOT2,
TOMM20, JTB, LOC124908558, CTSC, VTA1, EEF1A1, TMSB4X, HNRNPDL, BOLA1, LYRM1, EXOC5, CAPZA2, H3-3A, PPP4R1, SRD5A1, GUK1, LTA4H, VANGL1, SULT2B1, MRPL9, MIS18A, PCLAF, PDF, KRT7, SNRNP25,
RLIG1, RANBP6, POLE3, PPIA, IDE, MYL6B, RPL27A, AACS, COA3, MICALL1, TMEM134, RPRD1A, S100A14, POLG2, BCS1L, LRRC47, CD46, BLOC1S1, DYNLRB1, FAM174C, DNAJC9, GET3, LAMTOR5, LDLRAP1, DGUOK,
SCAP, PPM1F, POP5, RPS3A, CUTC, BTBD3, IDH3A, AGPAT5, NOLC1, DCTN3, UBE2S, VAMP3, RAB5B, METRN, RPL27, RPL22, USP39, COX6B1, KPTN, ZNF226, DCPH1, CLNS1A, SCARA3, GYG1, RPS27,
SPTLC1, PLCB3, IL18, NCAPG2, SERBP1, THNSL2, MGST3, BCLAF1, RETSAT, SP3, ICMT, DPH2, SEC11A, FBXO34, BECN1, ITGB3BP, NOC3L, ESD, MICU2, RBMX, OAT, CKS1B, TUBA1B, EML4, NUDT1,
SNX5, SEPTIN8, REV3L, ENDOG, KIF2C, SLC35H1, POTEF, ZBED5, SRMS, PEBP1, ARF1, RPS15A, SNRPC, HIGD1A, VMP1, SLC25A2, EXOSC8, PCMTD2, URI1, VRK1, MAK16, SELENOF, MCRS1, WAPL, NME2,
SAC3D1, NDUFB3, PITRM1, AKAP11, TACC2, PRMT3, NUP37, NACC2, PSMB5, SOAT2, TOR1AIP1, INPP5F, UNC119B, MTX1, CDC50A, KRR1, CDC25C, TINF2, CLPP, HPRT1, HLTF, SLC39A6, COX7A2, CHSY1, AIMP2,
USP1, ZMYND11, CETN3, MRTO4, FAT2, RPL9, ADD1, GALK1, MAEA, NPY, SLC2A4RG, NELFCD, MCM6, NCAPH, KIF11, ANP32E, SPAG5, SLC25A13, POGK, FUS, TRIM16, RPS19, DIAPH1, GPSM2, HOPX,
RTCB, KIAA0232, NAA15, ERMP1, TMEM187, UXS1, NEK2, SRSF7, RPS8, SPC25, SPINK2, PES1, LCMT2, SNU13, COX5B, SMYD5, ACTG1, CNDP2, PTPN12, CMC2, ENTREP3, TMEM185B, LOC128966570, RPL35, POLR2K,
RMI1, NCK2, RPS21, TMA7, ENO1, RPL37A, PTDSS1, EXOC1, AGBL5, CHMP4B, TOMM22, TMEM14B, PM20D1, TM7SF3, BICD2, SNX10, UQCRC2, DAZAP2, ICE1, GINS2, NECAB3, DLST, CIAO1, RPS23, GEMIN6,
LANCL1, RBBP4, KRT10, YIF1A, WDR3, STX10, ADISSP, TIMM17B, VPS28, NCAPG, BCAP31, PLEKHA1, NDUFAB1, NDUFC1, THAP12, TIMCC, NOP16, NDUFB2, SEC13, TMEM258, MVP, F2R, GTF2I, UTP18, COA4
